# 0179445-0000-3633

Organism: Homo sapiens
Source: Harmonizome dataset CMAP Signatures of Differentially Expressed Genes for Small Molecules
Set type: small molecule perturbation
Association: gene-small molecule associations by differential expression of gene following small molecule perturbation
Measurement: gene expression by microarray

Increased expression (97):
NINJ2, TRO, SKP2, GGT1, OR1G1, ITGA7, CRYBG2, SOX21, BICDL1, ITGB6, TBXT, RGS4, PLVAP, LYZL6, PTPRS, SCLY, F2RL3, DPF1, GM2A, PHLDB1, TM4SF4, ATP2B2, MAPRE3, VIPR2, CALML3,
L3MBTL1, PALMD, INA, CALD1, NUP188, MEGF6, ZNF230, SPP2, SIPA1, CD160, EDIL3, SDHB, PLAC4, MPPE1, APC2, RBBP9, MAPK8IP1, PDLIM3, CDK13, TPSG1, PTGDS, XAF1, UTS2, PDLIM7, LCK,
RAPGEF5, TBX10, LTC4S, ACSL5, CD48, PHOX2B, AMBN, PKP1, TRANK1, KLRD1, NR0B2, FGF5, FZR1, INHBE, OR1E1, CD80, CACNA1D, ODAD2, GP2, KIF1C, NEUROD4, CACNA2D1, SPEG, SLC2A5, CORO7,
COPG2IT1, BET1L, HSPA6, HYAL3, CREBZF, FRMPD1, FSTL4, DCT, CDC42EP3, VCAN, CYP4F12, FKBP6, TCL1A, PLA2G6, WNT16, TAF6L, PRKACG, MAK, GPR35, TJAP1, GSTP1, LILRA2

Decreased expression (98):
- HDAC7 (histone deacetylase 7)
- FBXO5 (F-box protein 5)
- ZNF16 (zinc finger protein 16)
- LAMA3 (laminin subunit alpha 3)
- IFT22 (intraflagellar transport 22)
- ETNK2 (ethanolamine kinase 2)
- ZBTB48 (zinc finger and BTB domain containing 48)
- TINF2 (TERF1 interacting nuclear factor 2)
- LRIG1 (leucine rich repeats and immunoglobulin like domains 1)
- MSRA (methionine sulfoxide reductase A)
- COQ8A (coenzyme Q8A)
- ABL1 (ABL proto-oncogene 1, non-receptor tyrosine kinase)
- GUSBP3 (GUSB pseudogene 3)
- AHNAK2 (AHNAK nucleoprotein 2)
- CLASP1 (cytoplasmic linker associated protein 1)
- PRRG4 (proline rich and Gla domain 4)
- CCNL2 (cyclin L2)
- CLSPN (claspin)
- USB1 (U6 snRNA biogenesis phosphodiesterase 1)
- NECAB3 (N-terminal EF-hand calcium binding protein 3)
- SLC25A23 (solute carrier family 25 member 23)
- ZNF696 (zinc finger protein 696)
- DENND2B (DENN domain containing 2B)
- ADCY6 (adenylate cyclase 6)
- GID4 (GID complex subunit 4 homolog)
- ASPHD1 (aspartate beta-hydroxylase domain containing 1)
- ERN2 (endoplasmic reticulum to nucleus signaling 2)
- SRD5A3 (steroid 5 alpha-reductase 3)
- IRF6 (interferon regulatory factor 6)
- HOXA4 (homeobox A4)
- SUN2 (Sad1 and UNC84 domain containing 2)
- ARPIN (actin related protein 2/3 complex inhibitor)
- RGL1 (ral guanine nucleotide dissociation stimulator like 1)
- RAB11FIP3 (RAB11 family interacting protein 3)
- B4GALNT1 (beta-1,4-N-acetyl-galactosaminyltransferase 1)
- HERC2 (HECT and RLD domain containing E3 ubiquitin protein ligase 2)
- GPATCH3 (G-patch domain containing 3)
- GPR19 (G protein-coupled receptor 19)
- GCHFR (GTP cyclohydrolase I feedback regulator)
- KIZ (kizuna centrosomal protein)
- NDRG4 (NDRG family member 4)
- ADGRG2 (adhesion G protein-coupled receptor G2)
- PRODH (proline dehydrogenase 1)
- SLC5A5 (solute carrier family 5 member 5)
- HMOX1 (heme oxygenase 1)
- GRWD1 (glutamate rich WD repeat containing 1)
- SRPX (sushi repeat containing protein X-linked)
- TNS2 (tensin 2)
- PRKX (protein kinase cAMP-dependent X-linked catalytic subunit)
- SLIT2 (slit guidance ligand 2)
- ZW10 (zw10 kinetochore protein)
- CPSF7 (cleavage and polyadenylation specific factor 7)
- PCDHGB5 (protocadherin gamma subfamily B, 5)
- ZNF571 (zinc finger protein 571)
- CHST8 (carbohydrate sulfotransferase 8)
- ITPKB (inositol-trisphosphate 3-kinase B)
- DNAJB2 (DnaJ heat shock protein family (Hsp40) member B2)
- DUSP8 (dual specificity phosphatase 8)
- CBL (Cbl proto-oncogene)
- PER3 (period circadian regulator 3)
- ZNF721 (zinc finger protein 721)
- BAG4 (BAG cochaperone 4)
- AHR (aryl hydrocarbon receptor)
- POLD1 (DNA polymerase delta 1, catalytic subunit)
- TOP6BL (TOP6B like initiator of meiotic double strand breaks)
- POR (cytochrome p450 oxidoreductase)
- CHMP7 (charged multivesicular body protein 7)
- MBTD1 (mbt domain containing 1)
- DZANK1 (double zinc ribbon and ankyrin repeat domains 1)
- GNB1L (G protein subunit beta 1 like)
- KLHL25 (kelch like family member 25)
- GPX2 (glutathione peroxidase 2)
- LRP3 (LDL receptor related protein 3)
- DNA2 (DNA replication helicase/nuclease 2)
- YIF1B (Yip1 interacting factor homolog B, membrane trafficking protein)
- PLA2G4C (phospholipase A2 group IVC)
- TRAPPC14 (trafficking protein particle complex subunit 14)
- RCBTB1 (RCC1 and BTB domain containing protein 1)
- TAB1 (TGF-beta activated kinase 1 (MAP3K7) binding protein 1)
- CLUHP3 (CLUH pseudogene 3)
- CA5BP1 (carbonic anhydrase 5B pseudogene 1)
- TEP1 (telomerase associated protein 1)
- TSPYL2 (TSPY like 2)
- KRI1 (KRI1 homolog)
- INPP1 (inositol polyphosphate-1-phosphatase)
- PHC1 (polyhomeotic homolog 1)
- HELZ (helicase with zinc finger)
- PHACTR4 (phosphatase and actin regulator 4)
- MAGOHB (mago homolog B, exon junction complex subunit)
- FAN1 (FANCD2 and FANCI associated nuclease 1)
- GRTP1 (growth hormone regulated TBC protein 1)
- CALML5 (calmodulin like 5)
- KLF3 (KLF transcription factor 3)
- LHPP (phospholysine phosphohistidine inorganic pyrophosphate phosphatase)
- ZNF134 (zinc finger protein 134)
- KAT2A (lysine acetyltransferase 2A)
- TBL1Y (transducin beta like 1 Y-linked)
- ZNF516 (zinc finger protein 516)
